Organism: Homo sapiens
Source: CM4AI KOLF21J CRISPRi Gene Perturbation Atlas, Harmonizome

Up-regulated genes (249):
ABCB1, ABHD15, ABHD16A, ACTRT1, ADGRG3, AHSG, AHSP, ALDH4A1, ALDOB, AMN, ANO3, ANXA13, APOBEC3A, APPL1, ARL11, ARR3, ASB4, ASIC4, B3GNT3, BAHCC1, BEND4, BLNK, BTBD16, BTK, C10orf67,
C1orf116, C22orf31, C3orf49, C9, CASP4, CCDC71, CCNO, CCR10, CD68, CD70, CD79A, CEL, CELA2A, CELF3, CFAP144, CFP, CIMIP2C, CLDN5, CLEC4D, COG1, COL6A6, CRTAM, CST2, CTSB, CYP2J2,
CYP4Z1, DCAF12, DIPK1C, DIPK2B, DMBX1, DND1, DOK7, DRC7, ECE1, EFCAB10, ELOVL6, ENTPD3, EPO, ETNPPL, ETV7, F13B, FAM131C, FAM161B, FAM177B, FAM43A, FAM43B, FBXL22, FBXO39, FGFBP2, FIMP1,
FLT3, FOLR1, FPR2, FXYD3, GABRA1, GALNTL5, GBX2, GCNT3, GHRH, GJA9, GJB1, GOLGA8N, GPR150, GRAPL, GUCY2F, H3-7, H3C10, H3C3, HAO2, HBG2, HCRTR2, HGD, HKDC1, HMGCS1, HTR1B,
IFI27, IFIT1B, IFNL4, ILDR1, IP6K3, ISL2, ITGAM, ITPRIPL2, JCAD, JSRP1, KCNA2, KCNA5, KCNAB3, KCNIP3, KCNJ2, KCNJ8, KCTD19, KDM7A, KLF9, KLK6, KYNU, LAX1, LDB3, LGALS14, LMNTD1,
LONRF3, LRRK2, LRRTM1, LY96, LYPD3, LYZL6, MAGEB17, MAP4, MED12L, MIEF2, MOS, MPV17, MRPL1, MS4A4E, MS4A5, MST1, MT1M, MTTP, MYOZ2, NCCRP1, NFIX, NHLRC4, NIP7, NLE1, NOM1,
NOTCH2NLB, NOTUM, NPNT, NPPA, NT5C1A, NTF4, NTSR1, OIT3, OR14A16, OR56A3, OSBP2, OTX1, P2RX3, PAG1, PCDH8, PCDHGA5, PER3, PF4V1, PHOSPHO1, PIK3R1, PIP4P2, PIWIL3, PLA1A, PLAAT3, PLD6,
PLEKHN1, PLGLB1, PNLDC1, PNMA5, PNMA8C, PNPLA1, PPP1R14C, PPP1R3G, PROZ, PSMG2, PTGDR2, PTH1R, RERGL, RGS8, RLIM, RNASE11, RNF128, RPLP1, RSPH10B2, SCN4A, SDR9C7, SELE, SGCG, SGPP2, SIGLEC7,
SLC16A11, SLC25A39, SLC35F4, SLC39A4, SLC5A8, SLITRK1, SMAD2, SMC4, SMIM31, SOBP, SOX10, SPAG4, SPANXD, SPATA46, SPIC, SPMIP11, STAB1, STYXL2, SUN3, SUOX, SYCP2, SYCP3, SYT15B, TAOK1, TCAP,
TMC8, TMIE, TMPRSS11E, TNMD, TRAF3, TRIM50, TRIM56, TRIM60, TRPM1, TRPM8, TRPV5, TTC22, TTLL7, WDFY3, WNT2, YIPF7, ZC3HAV1L, ZEB2, ZFP57, ZHX1, ZMIZ2, ZNF257, ZNF711, ZNF80

Silenced gene: RNASEK
